Organism: Homo sapiens
Source: Enrichr library Old CMAP
Set type: genes differentially expressed after treatment with a drug or compound
Resource: http://www.broadinstitute.org/cmap/

Up-regulated or higher (100):
- EPS8L1 (EPS8 signaling adaptor L1)
- CYP1A1 (cytochrome P450 family 1 subfamily A member 1)
- GLIPR1 (GLI pathogenesis related 1)
- PKNOX2 (PBX/knotted 1 homeobox 2)
- DTNB (dystrobrevin beta)
- TAPBP (TAP binding protein)
- ACACB (acetyl-CoA carboxylase beta)
- HSF2BP (heat shock transcription factor 2 binding protein)
- TDRD12 (tudor domain containing 12)
- STXBP5L (syntaxin binding protein 5L)
- CFAP410 (cilia and flagella associated protein 410)
- KIAA0319L (KIAA0319 like)
- NKX3-2 (NK3 homeobox 2)
- CFP (complement factor properdin)
- TSC2 (TSC complex subunit 2)
- IGFBP5 (insulin like growth factor binding protein 5)
- H3C6 (H3 clustered histone 6)
- TNFRSF11B (TNF receptor superfamily member 11b)
- NPR3 (natriuretic peptide receptor 3)
- ADAMTS12 (ADAM metallopeptidase with thrombospondin type 1 motif 12)
- FGD1 (FYVE, RhoGEF and PH domain containing 1)
- ROCK2 (Rho associated coiled-coil containing protein kinase 2)
- CBFA2T2 (CBFA2/RUNX1 partner transcriptional co-repressor 2)
- MRPS18C (mitochondrial ribosomal protein S18C)
- TNFRSF25 (TNF receptor superfamily member 25)
- HMGN5 (high mobility group nucleosome binding domain 5)
- ATPAF2 (ATP synthase mitochondrial F1 complex assembly factor 2)
- CEP164 (centrosomal protein 164)
- FBLN1 (fibulin 1)
- AP4E1 (adaptor related protein complex 4 subunit epsilon 1)
- MAOB (monoamine oxidase B)
- UTP18 (UTP18 small subunit processome component)
- CALD1 (caldesmon 1)
- RBFOX1 (RNA binding fox-1 homolog 1)
- ACTL8 (actin like 8)
- SIRPB1 (signal regulatory protein beta 1)
- FCN2 (ficolin 2)
- PDE4D (phosphodiesterase 4D)
- CLCN6 (Cl-/H+ antiporter 6)
- SAFB (scaffold attachment factor B)
- L3MBTL1 (L3MBTL histone methyl-lysine binding protein 1)
- CFAP69 (cilia and flagella associated protein 69)
- PDLIM3 (PDZ and LIM domain 3)
- KMO (kynurenine 3-monooxygenase)
- CES3 (carboxylesterase 3)
- NR2E3 (nuclear receptor subfamily 2 group E member 3)
- SRSF7 (serine and arginine rich splicing factor 7)
- FGFBP1 (fibroblast growth factor binding protein 1)
- LAMC2 (laminin subunit gamma 2)
- KIR2DS1 (killer cell immunoglobulin like receptor, two Ig domains and short cytoplasmic tail 1)
- TRDMT1 (tRNA aspartic acid methyltransferase 1)
- TMPRSS2 (transmembrane serine protease 2)
- RUNX1T1 (RUNX1 partner transcriptional co-repressor 1)
- GLDC (glycine decarboxylase)
- HOXC4 (homeobox C4)
- HS3ST2 (heparan sulfate-glucosamine 3-sulfotransferase 2)
- CCL19 (C-C motif chemokine ligand 19)
- SLC12A4 (solute carrier family 12 member 4)
- COX6A2 (cytochrome c oxidase subunit 6A2)
- PCDHB13 (protocadherin beta 13)
- CYP1B1 (cytochrome P450 family 1 subfamily B member 1)
- SRSF1 (serine and arginine rich splicing factor 1)
- DUSP13B (dual specificity phosphatase 13B)
- NPHS2 (NPHS2 stomatin family member, podocin)
- DSPP (dentin sialophosphoprotein)
- ARHGEF6 (Rac/Cdc42 guanine nucleotide exchange factor 6)
- ZSWIM1 (zinc finger SWIM-type containing 1)
- GPATCH2L (G-patch domain containing 2 like)
- CDH8 (cadherin 8)
- GK (glycerol kinase)
- PSD3 (pleckstrin and Sec7 domain containing 3)
- LIG3 (DNA ligase 3)
- FZD10 (frizzled class receptor 10)
- H4C5 (H4 clustered histone 5)
- SEL1L (SEL1L adaptor subunit of SYVN1 ubiquitin ligase)
- VIPR2 (vasoactive intestinal peptide receptor 2)
- MYL10 (myosin light chain 10)
- CARD8 (caspase recruitment domain family member 8)
- NALF1 (NALCN channel auxiliary factor 1)
- ATP2B3 (ATPase plasma membrane Ca2+ transporting 3)
- NR3C1 (nuclear receptor subfamily 3 group C member 1)
- ADAMTS13 (ADAM metallopeptidase with thrombospondin type 1 motif 13)
- CACNB2 (calcium voltage-gated channel auxiliary subunit beta 2)
- CHRNA2 (cholinergic receptor nicotinic alpha 2 subunit)
- NPR1 (natriuretic peptide receptor 1)
- MTCP1 (mature T cell proliferation 1)
- IFT27 (intraflagellar transport 27)
- NEURL1 (neuralized E3 ubiquitin protein ligase 1)
- NECTIN3 (nectin cell adhesion molecule 3)
- BCL2L10 (BCL2 like 10)
- GREB1L (GREB1 like retinoic acid receptor coactivator)
- PTHLH (parathyroid hormone like hormone)
- CLGN (calmegin)
- ZNF609 (zinc finger protein 609)
- SPRY1 (sprouty RTK signaling antagonist 1)
- ERP44 (endoplasmic reticulum protein 44)
- LOC100287008
- FGB (fibrinogen beta chain)
- PPP2R5B (protein phosphatase 2 regulatory subunit B'beta)
- STX7 (syntaxin 7)

Down-regulated or lower (100):
ADAM15, ADCY6, AP4M1, ATAD5, CAPN5, CCDC85C, CDK3, CHKB, CNPY3, CPPED1, DCAF16, DCLRE1A, DGCR11, DNAJC7, EFL1, EIF2S3, ENTPD5, FBXL2, FILIP1L, FLCN, GATC, GINS4, GNG4, GNL2, GPATCH3,
GSTM2, GTF2A1, GTF2H3, GTF3C5, H1-3, H4C4, IKZF5, INO80B, ITPKB, JMJD4, KIAA0894, KRI1, LDAF1, LHX6, LINC01963, LRCH1, MBNL3, MC1R, MCAT, MGC12488, MITF, MPDU1, NDUFAF7, NUDT3, ODF2,
OSGEPL1, P2RX4, P3H1, PCDHB3, PLIN3, POLH, POLR1B, POLR3D, PROS1, PRSS16, RAB3A, RABEP1, RASAL1, RNF126P1, S100A4, SAP30BP, SCGB2A2, SIRAL2, SIX1, SLC26A2, SLC8B1, SLC9A2, SLCO4A1, SNRNP40, SPINK5,
ST6GALNAC4, STAG3, SUV39H2, SUZ12P1, SYTL2, TAGLN, TCTN1, THAP7, TMEM183A, TOP6BL, TUBA3C, UBQLN4, UGGT2, VEGFC, VPS33A, WDR91, XPNPEP3, ZMAT5, ZNF394, ZNF428, ZNF669, ZNF701, ZNF747, ZNF787, ZNF91

Gene set: corynanthine-4811
